# CPC005 MCF7 6H-pac 1-10.0

Organism: Homo sapiens
Source: Enrichr library LINCS L1000 Chem Pert
Set type: genes differentially expressed after treatment with a drug or compound
Resource: https://clue.io/

Up-regulated or higher (21):
ADH5, AFF1, APC2, BIRC2, BZW1, CD300A, CEP76, CRY2, DCK, ERG, ETF1, FAIM, FLJ42627, GADD45B, GHR, GHRHR, GTF2H3, H2BC8, KIR2DS5, RFX5, SGF29

Down-regulated or lower (6):
GOLGB1 ITGB5 DDR2 AJAP1 MYL9 DPT
